# sulfadimidine-3847

Organism: Homo sapiens
Source: Harmonizome dataset CMAP Signatures of Differentially Expressed Genes for Small Molecules
Set type: small molecule perturbation
Association: gene-small molecule associations by differential expression of gene following small molecule perturbation
Measurement: gene expression by microarray

Increased expression (98):
ABHD2, AGAP2, AKAP1, AKAP8L, ATXN2L, BTG2, CACNA1I, CASP1, CBX2, CDC42EP3, CHN2, CLDN11, CREBZF, CYP2A6, DAGLA, DAPK3, DICER1, DRD1, DTNA, DUSP6, ECE1, EFR3B, EGF, ERAP1, ESR1,
EZR, FBN1, FBXO4, FGF22, FLOT1, FPR1, FUS, FUT5, GABRR1, GPER1, GPR137, GREB1L, GRK2, H2AC4, HFE, HIC1, ICAM4, IFI27, IFI6, IFITM1, IFNA10, IFT27, IFT38, IRF4, IRF8,
ITPK1, KMT2A, LINC00260, LSS, MAGEA1, MECOM, METTL16, MFSD6, MIR9-1HG, MMP11, MRC2, MTMR3, NPM3, NPR1, NPRL2, NRG2, NUP214, OMD, ONECUT1, PDE4C, PIK3R5, PKNOX1, PLIN2, POPDC3, PPP2CB,
PTGDS, PTK2B, RAC3, RAI1, RYR1, SEMA4G, SEMA5A, SLC16A3, SLC16A5, SLC17A2, SLC17A4, ST3GAL4, TAF6L, TMEM53, TMPRSS6, TNFRSF25, TPSG1, TRA2A, TRMT9B, TUBBP5, VASH2, ZNF37BP, ZNF771

Decreased expression (99):
FAM76A, SLC67A1-AS, SSR3, BGLAP, MRPL52, H4C3, HSD17B14, ENOX1, ALPK1, CLN6, CORO7, PORCN, USB1, PRPH, GPNMB, DUSP9, BAP1, B3GNT4, ACTL8, EXD3, ADCY7, CILK1, EMID1, FLCN, C14orf93,
ACTG2, NBL1, ZNF35, TONSL, SCGB2A2, UNC119, KCNK12, ZFP37, CD80, MTA2, FGD1, NUDT18, OLFML2A, AMPD1, MID1IP1, ERCC5, DENND2B, LRP5L, AKR1B1, CCDC71, SLC43A1, PLCD1, CIDEB, DNAAF2, H2AC16,
RPL23AP32, TUBA3C, RIN1, CGA, H1-3, TLN1, LARP6, ZBTB48, AHDC1, C4BPA, WFDC2, GPT, B3GNT3, LSM14B, PTTG3P, RPL10L, SLC47A1, ZNF205, EPHB6, VPS50, TUBA3D, FMOD, THNSL2, H4C5, TYRP1,
SPRY2, TAF13, LAMP3, ZMAT4, DDX54, GUSBP3, DAPP1, IFNA14, TIMM50, H1-5, CD8A, FBXL8, DUSP13B, DUSP2, NFKBIL1, MAB21L4, IL4R, H4C4, RAB3A, ARHGDIG, ZNF358, EGFL7, CTNNB1, IL17RA
